# CGP-71683

Organism: Homo sapiens
Source: Harmonizome dataset LINCS L1000 CMAP Chemical Perturbation Consensus Signatures
Set type: small molecule perturbation
Association: gene-small molecule associations by differential expression of gene following small molecule perturbation
Measurement: gene expression by L1000 assay

Increased expression (1):
SLC7A11
